Organism: Homo sapiens
Source: Enrichr library Disease Perturbations from GEO
Set type: genes differentially expressed in disease samples or models against controls
Resource: http://www.ncbi.nlm.nih.gov/geo/

Up-regulated or higher (301):
CYBB, STAB1, STEAP4, LHFPL6, CASQ1, MMP7, PTPN22, AK5, CYSLTR1, NCF4, IGHV3-23, ANXA1, CA3, EDIL3, CCL19, FMO3, TTN, LAIR1, CX3CR1, SNORD113-4, IKZF1, MPEG1, IL1R1, TLR6, HSPB6,
ITGAL, ANKRD44, FGB, SLAMF7, APOBEC2, SLAMF6, PTPRC, STAC3, TMPRSS4, ITGB6, TGFB2, CD52, VCAM1, ME1, MOXD1, PLN, IL7R, PRRX1, KCNIP4, SNORD116-18, C2, CHST11, NRCAM, IRF8, CP,
SERPINA3, ANKRD36, ALOX5, MIR186, MYO1G, ENTPD5, TOB2, ZNF845, ENTPD1, SNORD114-2, MFAP4, PLA2G7, AKR1B10, FGL2, PCDH18, IGK, IGKC, PARP8, IKZF3, TBXAS1, SELPLG, FLNC, ITGB3, IGHM, CASP1,
IL32, HBB, PAPPA2, RARRES1, RAC2, PDLIM3, MS4A4A, ADA2, MYOF, SFRP4, CDH6, TPSB2, LAPTM5, CD3G, SCARNA9, BIN2, RASSF2, C3, CHORDC1, IGLJ3, SELP, SLPI, OGN, SLN, IGHA1,
FCGR2B, JAML, TNXB, SPON1, LY96, SLC34A2, ACTN2, NCF2, RNF125, TXLNB, COL3A1, TMEM154, IL2RG, MCAM, LRRN1, SNORD75, MS4A10, IGHG4, KLRK1, IGHG1, CTSS, STK17B, SLC5A8, MYH11, EMB,
CSF1R, SLA, ACTA1, PPDPFL, CYTH4, SNORA14B, F13A1, ANGPTL4, EPB41L2, PSTPIP2, MYBPC1, MARCHF1, JCHAIN, NCKAP1L, SNORA38B, GGTA1P, GPR34, CPE, SNORA60, TPM2, CEP170P1, ST8SIA4, LTF, CFH, PLCB2,
LIPC, TLR1, DOCK2, CD3E, DOCK11, SLC38A4, CAPN6, HSPB8, CALCRL, SCFV, GAPT, CPA3, GLIPR2, SFRP2, CMYA5, BIRC3, SELL, GABRE, LRRC39, CCL21, TGM2, FYB1, PIGR, IGSF6, NQO1,
ALPK2, PLTP, AMPD1, FHL1, CCN3, AOAH, NRAP, C3AR1, DES, REN, CFB, GZMK, MSC, CKM, IGKV3-20, MRC1, HBA1, SPON2, C1QTNF3-AMACR, PLEK, CD36, CD4, GPR174, USP32P1, CCND2,
ABCC9, GASK1B, ANKRD36C, ATP2A1, REG1A, COL15A1, MIR142, CTSK, CD27, C1RL, FCGR2A, IL2RA, MS4A7, MS4A6A, VEGFD, ADH1B, CORO1A, SLC41A2, LRRN4, VCAN, CD48, TNC, LDB3, FRZB, PCDHB16,
NKAIN4, CD96, MEG3, ARHGAP15, TNFSF13B, LYZ, KCNT2, MYH1, LCP1, KLHL41, PYGM, P2RY13, FABP4, CEP170, MS4A1, POSTN, XIRP2, NEB, PROM1, IFI44, NNMT, DCK, PLAC8, HHLA2, HAVCR1,
COL14A1, CD53, RESF1, TRAT1, CCDC80, EVI2B, KCTD16, IFNAR2, ZNF117, IGHV3-48, LIX1, SYNPO2, THBS2, CD163, NEXN, LAMC2, MYH7, KRR1, APBB1IP, IFI16, MYOT, MACC1, CCL5, MB, TNFRSF11B,
TRDN, TNNT1, CD180, TNFAIP2, IL33, MIR145, FMOD, GABRP, TTLL7, C1S, RHEX, GRAP, PDE5A, THEMIS, SNORD116-21, MYL2, LUM, SNORD103B, DOCK10, MYOZ1, SRPX, IGHD, IRAK3, MYL1, AGR2,
IL13RA2

Down-regulated or lower (299):
ABHD14A, ACTR3BP2, ADIRF, AGXT, AMY1A, AOC1, APOH, ARL4D, ASB15, ATOX1, ATP5F1D, ATP5ME, ATP6V1F, ATP6V1G3, BAGE4, C12orf57, C15orf61, CASTOR1, CCL8, CCN1, CD83, CDA, CDC20B, CEL, CGA,
CISH, CKB, COX5B, COX8A, CPNE4, CPNE6, CR2, CRYAA, CRYBB3, CT45A1, CT45A2, CT45A3, CT45A5, CTH, CXCL10, CYP27B1, CYP2C8, CYP3A4, CYP3A7, DEFB1, DEFB105A, DEFB107B, DEFB108B, DEFB109B, DEFB125,
DEPDC1B, DGCR11, DHDH, DMAC1, DPPA3, DRAP1, DUSP1, EGF, EGR1, EIF3K, ERRFI1, ERVH-4, ESM1, ETNPPL, FAM138C, FAM74A4, FAM90A1, FAM90A7, FCN3, FER1L6, FKBP2, FOS, FOSB, FXYD4, GADD45B,
GADD45G, GAGE2E, GAS5, GCH1, GDF15, GLDC, GOLGA6L6, GSTA2, GSTM1, GSTM3, GYPA, H1-1, H2AC21, H4C3, HRG, HSD11B2, INPP5J, IP6K3, JUNB, KCNH6, KCNJ10, KIR2DL1, KLK1, KRTAP4-11, KRTAP4-12,
KRTAP4-2, KRTAP4-4, KRTAP4-6, KRTAP4-7, KRTAP4-8, KRTAP4-9, KRTAP5-4, KRTAP5-8, KRTAP9-8, KRTAP9-9, LBP, LINC00314, LINC00328, LINC00965, LINC02877, LOC100131581, LOC100132147, LOC100132319, LOC100133267, LOC100288884, LOC286297, LOC441178, LOC644669, LONRF3, LPL,
LRRC69, MAL, MGC72080, MIF, MIR181B2, MRO, MRPL2, MUC12, MUC13, NABP2, NDUFA2, NDUFA3, NDUFA7, NELL1, NOCT, NR0B2, NR4A1, NR4A2, NR4A3, NUDT8, OR10A2, OR10G9, OR10K1, OR10V1, OR11H12,
OR1D4, OR1S2, OR2J2, OR2J3, OR2K2, OR2L2, OR2L8, OR2M5, OR2T12, OR2T27, OR4C13, OR4D9, OR4F17, OR4F29, OR4K13, OR4K15, OR4K2, OR4M2, OR4X1, OR51G2, OR5AP2, OR5D18, OR5H14, OR5H15, OR5M10,
OR6B1, OR6B2, OR6C3, OR6C75, OR6K6, OR6Q1, OR6T1, OR6V1, OR7E125P, OR7E24, OR7E5P, OR8B2, OR8B4, OR8B8, OR8G1, OR8H2, OR8H3, OR9A2, OR9G9, OR9Q2, OXER1, OXGR1, PACRG, PART1, PCSK1N,
PEMT, PLA2G10, PM20D1, POTEH, PPDPF, PRAMEF4, PRAMEF6, PRR20A, PTGER3, PVALB, RBMY1B, RBMY1F, RBMY1J, RBMY2EP, RBP4, RBPMS2, RDH12, REXO1L1P, REXO1L2P, RHCG, ROCK1P1, ROGDI, RORC, RPPH1, RPS4Y1,
RTL8B, RUMY1, SEMA6D, SERPINA4, SERPINC1, SHOC1, SIK1, SLC28A2, SLC2A12, SLC38A3, SLC43A1, SLC4A1, SLC7A5, SLC9B1, SNORA54, SNORD115-1, SNORD115-16, SNORD115-17, SNORD115-19, SNORD115-20, SNORD115-22, SNORD115-23, SNORD115-26, SNORD115-32, SNORD115-33,
SNORD115-36, SNORD115-38, SNORD115-39, SNORD115-43, SNORD115-44, SNORD115-6, SNORD115-7, SNORD115-9, SNORD29, SNORD50A, SNORD61, SNORD82, SNORD95, SORCS1, SPATA31J1, SPDYE7P, SSX2, SSX4, SSX4B, ST3GAL4, SYT10, TAAR3P, TCN1, TECR, TFAP2A,
TMED6, TMEM207, TMEM72, TP53TG3B, TRIM22, TRIM43B, TRIM49C, TRIM64B, TRPM6, TSKU, TSPAN7, TTR, TYRP1, UBTFL1, UIMC1, USP17L2, USP17L20, USP17L6P, USP17L9P, VEGFB, VTRNA1-1, VTRNA1-3, ZFP36, ZNF595

Set: liver cirrhosis DOID-5082 human GSE50892 sample 1012
Study: GSE50892
